Organism: Mus musculus
Source: Enrichr library RNAseq Automatic GEO Signatures Mouse
Set type: genes differentially expressed between conditions of a GEO RNA-seq study

Up-regulated or higher (250):
Cox8c, Pfkp, 1700020N01Rik, Pkp2, Sall2, Ppp1r36, Pir, Abcg2, Dnmt3l, Ank, Lrrk2, Samd13, Tnnt1, Rhox9, Smoc1, Dram1, Runx1t1, Rab27a, Pax8, Ccdc152, Pnoc, Ptprq, 1700019A02Rik, Slc19a3, 3830403N18Rik,
Mef2c, Lipa, Fabp9, Nutm1, Cldn34b1, Rragb, Ptprb, Tcaf2, Magea9, Tbc1d4, Raet1d, Abca8a, Magea5, Diras2, Nxf3, Gml2, Clca1, Cxcl10, Cxxc4, Dlg3, Rad51ap2, Art3, Mageb6b2, Enpp1, Armcx3,
Spn, Lamc2, Cuedc2, Bex3, Cd1d1, Dnajc5g, Mroh2b, Gm5117, Pnp, Arap3, Hsf3, Esx1, Lcp1, Jakmip2, Gml, Dzip1, Tbx4, Cd3e, Gm1140, Magea3, Reep2, Mageb6b1, Maoa, Rhobtb1, Mybpc1,
Fam131b, Tspan13, Rhox2d, Gramd1c, Ftl1-ps1, Krt27, Cubn, Inpp1, Igsf1, Nqo2, Atxn1, Wipf1, Dnah5, Tek, Ahsg, Maged2, Rhox13, Krt28, Arhgap30, Spink2, Syt5, Dmrtc1c2, Magea14, Rhox2a, Msrb2,
Slc38a4, Zfp57, Pgap4, Spata16, Sv2c, Myh2, Bex1, Plekhb1, Mageb1, Mageb17-ps, Kcnu1, Gldc, Zcchc12, Nrgn, Msn, Nlrp14, Cers3, Tm9sf5, Tlr1, Adgre5, Rasgrp4, Cd37, Trp63, Rtn1, Dapp1,
Smpdl3a, Prdm1, Pla2g1b, Col5a2, Tnfrsf8, Fetub, Magea8, Cmklr2, Wwtr1, Gm38999, Pcdhga8, Cfap70, Reg4, Syk, Ifit2, Slc2a3, Trim13, Nap1l5, Taf7l2, Cps1, 1700013H16Rik, Manba, Plac8, Dgka, Trpm1,
Lef1, Smim30, Txlnb, Tceal8, Astn1, Ptprm, Slc40a1, Sgce, Nckap1l, Dcaf8l, Mllt3, Zc4h2, Bcar3, Prps1, Frrs1, Gimap9, Cfap91, Cacng8, Ctps2, Jhy, Cimap3, Bmp15, Armcx6, Phactr2, Nova1,
Plp2, Rhox2h, Emb, Ctso, Wdr20rt, Cfap44, Gng2, 9130008F23Rik, Adam30, Pmp2, Adam7, Vmn1r139, Cer1, Anxa3, Magea4, Noxred1, Mat1a, Ccdc169, Gm31520, Sorbs2, Rnf128, Rhox6, Col11a1, Mgarp, Erlec1,
4930524B15Rik, Gprc5a, Tmem45a2, Plin2, Lrrc55, Abca4, S100a11, Trpa1, Serinc2, Rubcnl, Atp6ap1l, Bmpr1b, Tcaf1, Rhox2f, Lbh, Tat, Cpn1, Ggh, Tal1, Bank1, Mettl18, Slc25a12, Hgd, Ank2, Golm1,
Iftap, Hormad1, Gcnt2, Gm5071, Gm14692, Gm6038, Abca12, Syngr3, Mageb18, Sema3e, Mdk, Cdh17, Abca9, Pde1c, Rhox2b, Brinp2, Csrnp3, Slc23a4, Vgll1, Ct55, Clgn, Bcas1, Pcolce2, Magea2, Magea6

Down-regulated or lower (250):
Ccdc85c, Col1a1, Entpd2, Acly, Bmp7, Ncor2, Slc4a4, Ski, Pdgfa, Setd1b, Kcns3, Pxn, Jph3, Nsg1, Cul7, Tmem44, Zfyve28, Gm5067, Abca1, Card10, Fam241b, Tnrc18, Ift122, Lhfpl2, Actn1,
Rspo1, Bcr, Cacna1h, Xylt2, Tbc1d30, Arrdc4, Atg2a, Trp53i11, Patz1, Src, Rnf157, Fam20c, Hyou1, Clic4, Chtf18, Pdzd2, Sntg2, Fnbp1, Sh3bp4, Nherf2, Tfap2c, Trio, Fasn, Rpusd1, Cmip,
Sesn2, Igfbp6, Ccdc6, Pitpnm1, Scube3, Slc22a17, Kdm1a, Bcl7c, Prex1, Limk1, Hcn2, Plekhg5, Hspa1a, Xpot, Efs, Diras1, Mvk, Sdc3, Nphp4, Grm4, Pbx2, Sgsm1, Fgd3, Col5a1, Prkaca,
Spg21, Dusp7, Mov10, Sall4, Il27ra, Ehmt2, Zcchc14, Adamts17, Rai1, Eml2, Msln, Mobp, Ccnjl, Kcnt1, Lin28a, Gys1, Tapbp, Syde2, Palm3, Shank3, Hspa12a, Unc5a, Ctdsp1, Ndst2, Parp1,
Arhgap33, Ift172, Ccdc92b, Rhbdl3, Bicc1, Ssbp3, Plppr3, Mprip, Rcor2, Arid3a, Erbb2, Hmgcs1, Rapgef2, Scn5a, Gng13, Itpr3, Srebf2, Camk2n1, Mib2, Brwd3, Ptprs, Sox10, Prrc2b, Itga9, Frmpd1,
Cep170b, Mapk8ip1, Aff3, Zmiz1, Gprc5c, Ltbp1, Ptpn14, Nuak1, Trrap, Lrp3, Ppp2r5d, Ptk7, Vav2, Emp2, 2900026A02Rik, Kif1c, Llgl1, Ppp4r1, Kank2, Eeig1, Prmt2ip, Wipi1, Sp6, Plxnd1, Mn1,
Rest, Onecut2, Nes, Rxra, Fam78a, Brsk2, Ppp2r2c, Rasa3, Mast3, Amotl1, Clic6, Arhgef17, Plekhg2, B4galt1, Grip2, Tgif2, Nptx1, Smad3, Slc7a5, AI661453, Neurog3, H2-Q2, Flnb, Gjb2, Pgm5,
Asb13, Esr1, Rin2, Supt6, Ssh1, Pgc, Rnf213, Msi1, Anks1, Adap1, Phf13, Tnrc6c, Rab3a, Syne2, Sbk1, Wdr90, Speg, Large2, Cep104, Akap9, Vegfa, Nptxr, Kif26a, Nomo1, Gse1,
Nrxn2, Spryd3, Cdh4, Ighm, Heg1, Dapk3, Srf, Sidt2, Fam76a, Neurl1b, Ahdc1, Dbn1, Nlgn2, Ttyh3, Man1c1, Brd1, Ly6g6e, Grik3, Nfix, Dhcr24, Gcgr, Fam163b, Arhgef2, Ncs1, Lasp1,
Sapcd2, Zbtb16, Ptpn13, Cnih2, Kctd10, Stk35, Faf2, Glis3, Cacfd1, Fryl, Tcf7l1, Fgd5, Pde4c, Shisa3, Afap1l2, Cacna1b, Wbp2, Midn, Ralgds, Enc1, Tle3, Ina, Slit3, Got2, Foxo3

Set: Demethylase Kdm1A Maintenance Spermatogonial GSE126607 1
Study: GSE126607
